Set: CPC001 VCAP 24H-mibefradil dihydrochloride-10.0
Species: Homo sapiens
Database: Enrichr library LINCS L1000 Chem Pert
Set type: genes differentially expressed after treatment with a drug or compound
Resource: https://clue.io/

Up-regulated or higher (35):
- ABL1 (ABL proto-oncogene 1, non-receptor tyrosine kinase)
- ACSL5 (acyl-CoA synthetase long chain family member 5)
- ADH5 (alcohol dehydrogenase 5 (class III), chi polypeptide)
- ARHGAP28 (Rho GTPase activating protein 28)
- ATP6V0C (ATPase H+ transporting V0 subunit c)
- AZI2 (5-azacytidine induced 2)
- BAX (BCL2 associated X, apoptosis regulator)
- BCAT1 (branched chain amino acid transaminase 1)
- CA12 (carbonic anhydrase 12)
- CACYBP (calcyclin binding protein)
- CD164 (CD164 molecule)
- CDHR1 (cadherin related family member 1)
- CDK2 (cyclin dependent kinase 2)
- CDKN2D (cyclin dependent kinase inhibitor 2D)
- CDR1 (cerebellar degeneration related 1)
- CES2 (carboxylesterase 2)
- CHRDL1 (chordin like 1)
- CPNE1 (copine 1)
- CRY2 (cryptochrome circadian regulator 2)
- DLG1 (discs large MAGUK scaffold protein 1)
- DNAH3 (dynein axonemal heavy chain 3)
- DSG2 (desmoglein 2)
- ELK1 (ETS transcription factor ELK1)
- FMO2 (flavin containing dimethylaniline monoxygenase 2)
- FZD1 (frizzled class receptor 1)
- GAR1 (GAR1 ribonucleoprotein)
- IDH2 (isocitrate dehydrogenase (NADP(+)) 2)
- MNAT1 (MNAT1 component of CDK activating kinase)
- NAXD (NAD(P)HX dehydratase)
- NIPSNAP1 (nipsnap homolog 1)
- NOTCH1 (notch receptor 1)
- RBM15B (RNA binding motif protein 15B)
- RETREG2 (reticulophagy regulator family member 2)
- SLC25A46 (solute carrier family 25 member 46)
- STX1A (syntaxin 1A)

Down-regulated or lower (39):
- NRXN2 (neurexin 2)
- NR4A2 (nuclear receptor subfamily 4 group A member 2)
- MVB12B (multivesicular body subunit 12B)
- IFNA14 (interferon alpha 14)
- IGHM (immunoglobulin heavy constant mu)
- NPEPL1 (aminopeptidase like 1)
- ANKRD12 (ankyrin repeat domain 12)
- HSPG2 (heparan sulfate proteoglycan 2)
- PAFAH1B3 (platelet activating factor acetylhydrolase 1b catalytic subunit 3)
- NPAS2 (neuronal PAS domain protein 2)
- DDX5 (DEAD-box helicase 5)
- IGFALS (insulin like growth factor binding protein acid labile subunit)
- PTMA (prothymosin alpha)
- IRF1 (interferon regulatory factor 1)
- CDC16 (cell division cycle 16)
- WASHC3 (WASH complex subunit 3)
- PRDM2 (PR/SET domain 2)
- PLXNB2 (plexin B2)
- CYLD (CYLD lysine 63 deubiquitinase)
- DICER1 (dicer 1, ribonuclease III)
- CNOT4 (CCR4-NOT transcription complex subunit 4)
- CUL9 (cullin 9)
- PLEKHH3 (pleckstrin homology, MyTH4 and FERM domain containing H3)
- NPY (neuropeptide Y)
- RREB1 (ras responsive element binding protein 1)
- PPAN (peter pan homolog)
- IGF2R (insulin like growth factor 2 receptor)
- PHC1 (polyhomeotic homolog 1)
- WSB2 (WD repeat and SOCS box containing 2)
- FAM149B1 (family with sequence similarity 149 member B1)
- COPZ1 (coat protein complex I subunit zeta 1)
- NEU2 (neuraminidase 2)
- NTRK2 (neurotrophic receptor tyrosine kinase 2)
- WNT7A (Wnt family member 7A)
- IL12A (interleukin 12A)
- ACAA2 (acetyl-CoA acyltransferase 2)
- PPP2R5D (protein phosphatase 2 regulatory subunit B'delta)
- TAF6 (TATA-box binding protein associated factor 6)
- NR0B2 (nuclear receptor subfamily 0 group B member 2)
